Organism: Homo sapiens
Source: Enrichr library RNAseq Automatic GEO Signatures Human
Set type: genes differentially expressed between conditions of a GEO RNA-seq study

Up-regulated or higher (250):
A2M, AC073135.3, ACER3, ADAMTS3, ADAMTS4, ADARB1, ADGRE2, ADORA3, AIM2, AKAP13, AMPD3, ANTXR2, ARHGAP26, ARHGAP31, ARHGAP9, ARHGEF3, ASAP2, ATP9A, BCL6B, BHLHE40, BTG2, C8orf58, CCL1, CCL2, CCL3,
CCL4, CCL4L2, CCN1, CCND1, CD276, CD300A, CD300C, CD44, CD52, CD69, CD9, CD93, CDC42EP3, CDCP1, CDKN1A, CFAP161, CLCA4, CLIP2, CLSTN3, CORO2B, CPHL1P, CPVL, CSMD2, CSRNP1, CTR9,
CTSB, CTSC, CTSL, CTSW, CXCL3, CXCL8, CYP19A1, CYTIP, DDIT4, DOCK10, DOK3, DRC9, DUSP1, DUSP5, DUSP6, DUSP7, DYRK4, EGR1, EGR3, EIF2AK3, EPHA1, ERCC1, ETS1, F11R, FAM107B,
FASLG, FCER1G, FCGR1BP, FER1L6, FGF23, FHOD1, FMNL3, FNDC3B, FOSB, FRG2C, FRG2FP, GBP2, GBP3, GBP4, GBP5, GNG11, GNS, GRAMD1B, GSN, GZMA, GZMB, HAVCR2, HBEGF, HCST, HDAC9,
HEG1, HGD, HLA-E, HOMER2, HORMAD2, HPSE, ICAM1, ID2, IER2, IL15RA, IL2RA, IL2RB, IL6, INHBA, ITGA2, ITGA5, ITGA6, ITGB5, ITPRID2, KCNN3, KCNN4, KLF9, KLHL6, KRT79, LASP1,
LAT2, LIF, LMLN, LONRF2, LRP10, LRP12, LRRC28, LTBP3, MCF2L, MMP14, MMRN1, MYEOV, NAV1, NCR3, NDRG1, NEK6, NISCH, NLRP3, NPC1, NPR3, NR4A1, NRCAM, NRP1, NTRK1, NTRK3,
OCSTAMP, OSMR, PBX4, PCDH12, PDGFRB, PELO, PHLDA1, PIK3C2B, PIM1, PKDCC, PLAUR, PLB1, PPFIBP1, PPP1R16B, PRF1, PRG2, PRR5L, PTGS1, PTPRE, PXN, RAP1A, RARG, RASGEF1C, RDH10, RGS13,
RGS16, RGS2, RHOBTB3, RHOC, RNASET2, RNF122, RP11-872D17.8, S100A2, SCPEP1, SELP, SERPINB2, SERPINB3, SGK1, SH2B3, SH3KBP1, SHC4, SLAMF7, SLC12A8, SLC20A1, SLC2A3, SLC34A1, SLC35G2, SLC6A6, SLCO2B1, SMAD3,
SMAD7, SMIM24, SNX30, SORBS2, SPOCD1, SPP1, SPRY1, SPRY2, ST3GAL1, ST3GAL6, ST8SIA4, STAB1, STARD4, STARD8, STC1, STOM, SYTL4, TEX264, TGFBR2, TGM2, TGM5, TIMP1, TINAG, TLNRD1, TLR4,
TM4SF1, TM4SF18, TMEM156, TMEM158, TMSB10, TNC, TNFSF4, TNS3, TRAC, TRAF1, TRBV27, TRIB1, TRIM38, TRPV2, TXNDC2, UBXN11, ULBP2, UNC13A, VEPH1, WLS, WWTR1, XIRP1, ZBTB38, ZFP36L1, ZNF80

Down-regulated or lower (250):
DLGAP5, EXOC6B, MEX3B, FBXO43, ITPRIPL1, TOP1MT, CENPF, HAUS7, EPB42, HASPIN, RP11-152F13.10, COL6A5, BRI3BP, TTLL12, UTP20, COL25A1, GINS1, CER1, BCL11A, SPTBN2, LHFPL2, NEO1, EPHB4, TACC3, NMNAT3,
E2F8, ASF1B, FCER1A, ZNF480, UBE2C, HELLS, CMPK2, CNRIP1, PRKN, ENOX2, CDC45, HEMGN, GYPA, XRCC2, SKP2, TMEM97, CBX2, RAVER2, MCM3, TFDP2, GCSH, STEAP3, RAD54L, SLC19A1, STXBP6,
CTNNBL1, PTPRF, XK, WDR76, SPC24, HACD1, ELOVL6, TRIP13, NSD2, ALDH1A1, MPDZ, FAM111B, RRM2, NME4, FREM1, PCNA, SORD, PLEKHA7, KIF20A, ANP32B, UNG, PLK4, FGFBP3, SKA1, DHFR,
RUMY2, HMGB2, LEPR, NCAPG, ARHGAP11A, LRIG3, BIRC5, KLF1, CPEB1, ERCC6L, CDCA2, KIF11, MELK, AURKB, POLR1E, CDCA7L, AC013461.1, RTKN2, TTF2, FANCD2, UROS, FOXM1, BRCA1, EXO1, ANKRD27,
NPY1R, GEMIN5, TMPO, EPAS1, PCLAF, SCML2, BLM, CENPE, CDCA8, MYO5B, SLC22A23, KIF18B, GINS2, HMGB3, KIF23, SOS1, RUMY3, DCLRE1B, C21orf58, CFAP97, RNF168, MCM10, OSBP2, TPCN1, PRC1,
FBXO5, UHRF1, RRP1B, NDC1, MARCHF2, NFIA, LRRC7, ASPM, PM20D2, POGK, TOP2A, PSRC1, MAD2L1, KNL1, NUCKS1, AQP10, DIS3L, CCNA2, GFI1, ASIC4, GYPE, CKAP5, PGAP4, ARHGAP19, GABRA1,
ST6GALNAC5, DNAJC6, GYPB, LSS, SPDL1, POLQ, MKI67, RACGAP1, KIF14, IGLL1, FAM117A, AMER1, ACACB, PHF10, DUT, MANEAL, GTSE1, CLSPN, CDCA3, ERMAP, CA1, TICRR, CENPM, IPO5, RHCE,
PFAS, PLD6, MBNL3, CAT, APH1B, MCM4, CDCA7, MYH10, RAD51, ABCB10, NUSAP1, ONECUT2, ID4, GABRA6, RNF144A, BRIP1, PRDM10, CDC20, ATAD2, RUNX1T1, MYBL1, TFR2, BARD1, SLC40A1, ACAA2,
DCDC1, ST8SIA6, NT5DC2, CHEK1, IGFBP5, MARCKSL1, SKA3, BUB1B, PLA2G6, RHAG, SCMH1, SLC25A37, E2F2, NEIL3, KIF7, RYR3, CABLES1, HMMR, ANKLE1, VSIG10L, RHOU, ESPL1, GLUL, NCAPH, MYBL2,
PBK, NDC80, CPT1A, TYMS, UBAC1, RSAD2, HMBS, NMT2, RFC3, MCM7, CCDC69, CSE1L, SULT1A4, ABCC4, KIAA0040, PRIM1, CIP2A, RHD, AQP1, CDCA5, MSH6, STAM, PLK1, CHAF1B, HMCN1

Set: Mkl1 Augments Megakaryocyte Srf GSE112277 2
Study: GSE112277
